Gene set: LJP007 A549 24H-BMS509744-3.33
Species: Homo sapiens
Database: Enrichr library LINCS L1000 Chem Pert
Set type: genes differentially expressed after treatment with a drug or compound
Resource: https://clue.io/

Up-regulated or higher (5):
ENPP2, CXCL13, TNC, ME1, DUSP2

Down-regulated or lower (5):
FHL1, TGFBR2, PLN, PRSS2, TMEM123
